CPC018 A549 6H-nsc 632839 hydrochloride-10.0
Homo sapiens, Enrichr library LINCS L1000 Chem Pert

Set type: genes differentially expressed after treatment with a drug or compound
Resource: https://clue.io/

Up-regulated or higher (95):
PPP1R14B, CCL25, ITGB5, SNCA, HNRNPA3, COL1A1, MNAT1, ERLIN1, ZNF586, CYP51A1, HSPA1L, PHGDH, CDHR1, YIPF1, ARC, ITGA4, CNTN1, HERC6, NPRL3, PKLR, NR0B1, TRIM13, COL4A3, PSMB5, NREP,
DTNA, APBA1, RREB1, REEP4, CD40, ICAM3, CCDC59, AP2S1, IGFBP1, TJAP1, BTF3P11, UBE2C, CA12, TFPI, UBQLN2, WSB2, FBXL12, NPAS2, CARD8, UBE3B, KCNMA1, KIF5C, PLXDC1, DICER1, HSPH1,
NOS3, HAVCR1, NUSAP1, OAT, EPOR, ACO2, SOX11, PLEKHA6, MFNG, CEP72, CMAS, TCF12, CYP2J2, JUN, ASRGL1, PPP1CC, NFIB, RPA1, PTK2B, IFNGR1, PRCP, DBH, C5, APOE, C11orf71,
EDA2R, SPINK2, RITA1, MELK, NR0B2, IGHM, ADAM10, AQP1, TAF6, HSP90B1, B9D2, RAB3GAP1, NPEPL1, CLCNKB, PLXNA1, NOL3, WNT7A, ADH5, RPL18, CYP2W1

Down-regulated or lower (89):
- ABCC6 (ATP binding cassette subfamily C member 6)
- ACAA2 (acetyl-CoA acyltransferase 2)
- ADAM17 (ADAM metallopeptidase domain 17)
- AGPAT1 (1-acylglycerol-3-phosphate O-acyltransferase 1)
- ANK1 (ankyrin 1)
- AOX1 (aldehyde oxidase 1)
- APBB2 (amyloid beta precursor protein binding family B member 2)
- APMAP (adipocyte plasma membrane associated protein)
- ARHGAP19 (Rho GTPase activating protein 19)
- ARHGAP22 (Rho GTPase activating protein 22)
- ARHGAP25 (Rho GTPase activating protein 25)
- ARID5B (AT-rich interaction domain 5B)
- ARTN (artemin)
- ASAP3 (ArfGAP with SH3 domain, ankyrin repeat and PH domain 3)
- ASB1 (ankyrin repeat and SOCS box containing 1)
- ASGR2 (asialoglycoprotein receptor 2)
- ATP6V1C1 (ATPase H+ transporting V1 subunit C1)
- B3GALT1 (beta-1,3-galactosyltransferase 1)
- BCLAF1 (BCL2 associated transcription factor 1)
- BEND5 (BEN domain containing 5)
- BLNK (B cell linker)
- BLOC1S1 (biogenesis of lysosomal organelles complex 1 subunit 1)
- BNC2 (basonuclin zinc finger protein 2)
- CACNB1 (calcium voltage-gated channel auxiliary subunit beta 1)
- CASKIN2 (CASK interacting protein 2)
- CCDC33 (coiled-coil domain containing 33)
- CCL19 (C-C motif chemokine ligand 19)
- CCL5 (C-C motif chemokine ligand 5)
- CD3E (CD3 epsilon subunit of T-cell receptor complex)
- CDC14B (cell division cycle 14B)
- CDK16 (cyclin dependent kinase 16)
- CDKN1C (cyclin dependent kinase inhibitor 1C)
- CHN2 (chimerin 2)
- CIB2 (calcium and integrin binding family member 2)
- COLGALT2 (collagen beta(1-O)galactosyltransferase 2)
- COPB2 (coat protein complex I subunit beta 2)
- COX7A2 (cytochrome c oxidase subunit 7A2)
- CTAG2 (cancer/testis antigen 2)
- DAXX (death domain associated protein)
- DCAF6 (DDB1 and CUL4 associated factor 6)
- DKK3 (dickkopf Wnt signaling pathway inhibitor 3)
- DOCK2 (dedicator of cytokinesis 2)
- EBLN2 (endogenous Bornavirus like nucleoprotein 2)
- EFNA4 (ephrin A4)
- EGFR (epidermal growth factor receptor)
- EHD1 (EH domain containing 1)
- EHMT1 (euchromatic histone lysine methyltransferase 1)
- EIF1AX (eukaryotic translation initiation factor 1A X-linked)
- ELF4 (E74 like ETS transcription factor 4)
- ERAP1 (endoplasmic reticulum aminopeptidase 1)
- FDFT1 (farnesyl-diphosphate farnesyltransferase 1)
- FKBP4 (FKBP prolyl isomerase 4)
- FMO2 (flavin containing dimethylaniline monoxygenase 2)
- FOXG1 (forkhead box G1)
- FZD7 (frizzled class receptor 7)
- GCAT (glycine C-acetyltransferase)
- GNAT1 (G protein subunit alpha transducin 1)
- HAGH (hydroxyacylglutathione hydrolase)
- HESX1 (HESX homeobox 1)
- HLA-DMA (major histocompatibility complex, class II, DM alpha)
- HLA-DRA (major histocompatibility complex, class II, DR alpha)
- HNRNPH2 (heterogeneous nuclear ribonucleoprotein H2)
- HS3ST1 (heparan sulfate-glucosamine 3-sulfotransferase 1)
- JMJD6 (jumonji domain containing 6, arginine demethylase and lysine hydroxylase)
- KAT8 (lysine acetyltransferase 8)
- KAZALD1 (Kazal type serine peptidase inhibitor domain 1)
- KCND3 (potassium voltage-gated channel subfamily D member 3)
- KCTD13 (potassium channel tetramerization domain containing 13)
- KDELR2 (KDEL endoplasmic reticulum protein retention receptor 2)
- KDSR (3-ketodihydrosphingosine reductase)
- LIMCH1 (LIM and calponin homology domains 1)
- LINC01565 (long independently transcribed non-coding RNA 1565)
- LOC100170939
- LPGAT1 (lysophosphatidylglycerol acyltransferase 1)
- METTL4 (methyltransferase 4, N6-adenosine)
- NMT1 (N-myristoyltransferase 1)
- NOC2L (NOC2 like nucleolar associated transcriptional repressor)
- OGDH (oxoglutarate dehydrogenase)
- PGM1 (phosphoglucomutase 1)
- POP4 (POP4 ribonuclease P/MRP subunit)
- PSMB10 (proteasome 20S subunit beta 10)
- PTPRK (protein tyrosine phosphatase receptor type K)
- PYY (peptide YY)
- RAC2 (Rac family small GTPase 2)
- RPAP1 (RNA polymerase II associated protein 1)
- SESN1 (sestrin 1)
- TMEM230 (transmembrane protein 230)
- TMEM267 (transmembrane protein 267)
- USP14 (ubiquitin specific peptidase 14)
